Organism: Homo sapiens
Source: Enrichr library LINCS L1000 Chem Pert
Set type: genes differentially expressed after treatment with a drug or compound
Resource: https://clue.io/

Up-regulated or higher (74):
ABCA1 ABCA8 AKR1B10 AKR1C1 AKR1C2 APOD ARID5B BCL6 C1RL C1S CA12 CD9 CEBPD CHI3L1 CHL1 CHN1 CLEC11A CLPX COL6A3 CP CTSO CXCL5 ELF3 ENPP2 FKBP14
FKBP4 GPM6B GRB7 HOXA5 HSPA2 LRIG1 LTF MAN2B1 MERTK MFAP3L MLPH MMD MPPED2 MVP NDRG1 NTS PBLD PDK4 PFKL PLCB1 PLPP1 PTGDS PTPRG RARRES1 RASSF2
RBM47 RNASE1 RPS4Y1 SCGB1D2 SCGB2A1 SCGB2A2 SCNN1A SLC16A4 SLC7A11 SOD2 SRGN TCN1 TFAP2C TFPI TGFBR2 TMEM100 TMT1A TMX4 TSC22D3 TSPAN7 TXNIP VAV3 VCAM1 WASF1

Down-regulated or lower (71):
- IGLJ3 (immunoglobulin lambda joining 3)
- PLSCR3 (phospholipid scramblase 3)
- TPM1 (tropomyosin 1)
- IGKC (immunoglobulin kappa constant)
- PPP1R3C (protein phosphatase 1 regulatory subunit 3C)
- CAVIN1 (caveolae associated protein 1)
- CALD1 (caldesmon 1)
- CRIM1 (cysteine rich transmembrane BMP regulator 1)
- RRAS2 (RAS related 2)
- NEBL (nebulette)
- FOSL1 (FOS like 1, AP-1 transcription factor subunit)
- NREP (neuronal regeneration related protein)
- MYOF (myoferlin)
- ZNF185 (zinc finger protein 185 with LIM domain)
- GPRC5A (G protein-coupled receptor class C group 5 member A)
- PODXL (podocalyxin like)
- H2BC8 (H2B clustered histone 8)
- MICAL2 (microtubule associated monooxygenase, calponin and LIM domain containing 2)
- DLC1 (DLC1 Rho GTPase activating protein)
- TLCD3A (TLC domain containing 3A)
- NXN (nucleoredoxin)
- NES (nestin)
- CLIC3 (CLIC family member 3)
- F3 (coagulation factor III, tissue factor)
- MYBL1 (MYB proto-oncogene like 1)
- CD24 (CD24 molecule)
- SERPINB2 (serpin family B member 2)
- IGL (immunoglobulin lambda locus)
- TNNC1 (troponin C1, slow skeletal and cardiac type)
- HIRA (histone cell cycle regulator)
- HACD3 (3-hydroxyacyl-CoA dehydratase 3)
- COL5A1 (collagen type V alpha 1 chain)
- MFAP2 (microfibril associated protein 2)
- SNX7 (sorting nexin 7)
- COL4A2 (collagen type IV alpha 2 chain)
- JUN (Jun proto-oncogene, AP-1 transcription factor subunit)
- ANXA3 (annexin A3)
- RFC2 (replication factor C subunit 2)
- MXRA5 (matrix remodeling associated 5)
- PRSS3 (serine protease 3)
- EFEMP1 (EGF-like fibulin extracellular matrix protein 1)
- ATF3 (activating transcription factor 3)
- FHL2 (four and a half LIM domains 2)
- UBE2J1 (ubiquitin conjugating enzyme E2 J1)
- CDC42 (cell division cycle 42)
- IGHM (immunoglobulin heavy constant mu)
- IFRD2 (interferon related developmental regulator 2)
- ICAM2 (intercellular adhesion molecule 2)
- IGKV1-5 (immunoglobulin kappa variable 1-5)
- JCHAIN (joining chain of multimeric IgA and IgM)
- CXCL2 (C-X-C motif chemokine ligand 2)
- TUBB2A (tubulin beta 2A class IIa)
- TRBC1 (T cell receptor beta constant 1)
- MGP (matrix Gla protein)
- TAX1BP3 (Tax1 binding protein 3)
- CDC45 (cell division cycle 45)
- TUBB6 (tubulin beta 6 class V)
- CEACAM6 (CEA cell adhesion molecule 6)
- CCND1 (cyclin D1)
- MTERF3 (mitochondrial transcription termination factor 3)
- PLEK2 (pleckstrin 2)
- CDC42EP3 (CDC42 effector protein 3)
- TM4SF1 (transmembrane 4 L six family member 1)
- POLG2 (DNA polymerase gamma 2, accessory subunit)
- ID1 (inhibitor of DNA binding 1)
- IGHD (immunoglobulin heavy constant delta)
- ELN (elastin)
- FN1 (fibronectin 1)
- PROM1 (prominin 1)
- TUSC3 (tumor suppressor candidate 3)
- IGLV2-23 (immunoglobulin lambda variable 2-23)

Set: LJP006 BT20 24H-dasatinib-0.37
